Organism: Homo sapiens
Source: Enrichr library LINCS L1000 Chem Pert
Set type: genes differentially expressed after treatment with a drug or compound
Resource: https://clue.io/

Up-regulated or higher (7):
- ADH5 (alcohol dehydrogenase 5 (class III), chi polypeptide)
- AKT1 (AKT serine/threonine kinase 1)
- ALOX5AP (arachidonate 5-lipoxygenase activating protein)
- APBA1 (amyloid beta precursor protein binding family A member 1)
- APC2 (APC regulator of Wnt signaling pathway 2)
- CDKN2D (cyclin dependent kinase inhibitor 2D)
- COLGALT2 (collagen beta(1-O)galactosyltransferase 2)

Down-regulated or lower (11):
- MYC (MYC proto-oncogene, bHLH transcription factor)
- ARSD (arylsulfatase D)
- SNX11 (sorting nexin 11)
- CD4 (CD4 molecule)
- GP9 (glycoprotein IX platelet)
- UBE3C (ubiquitin protein ligase E3C)
- CLEC1B (C-type lectin domain family 1 member B)
- OXCT1 (3-oxoacid CoA-transferase 1)
- ALDH9A1 (aldehyde dehydrogenase 9 family member A1)
- LPGAT1 (lysophosphatidylglycerol acyltransferase 1)
- ALDOA (aldolase, fructose-bisphosphate A)

Gene list: CPC009 PC3 24H-BRD-K59705555-10.0
